Organism: Rattus norvegicus
Source: Enrichr library DrugMatrix
Set type: genes differentially expressed in rat or human cells and tissues after a compound
Resource: https://ntp.niehs.nih.gov/drugmatrix/

Up-regulated or higher (302):
Abhd14b, Acaa1b, Acaa2, Acox1, Acsl3, Acsl4, Acyp1, Adamts1, Adora3, Adss2, Adtrp, Agrn, Aif1, Akr1b1, Akr1b15, Akr7a3, Alcam, Anapc2, Ankrd13c, Anxa1, Anxa5, Araf, Arf4, Arfgef1, Atp1b3,
Atp5mc3, Atp5pb, Atp6ap2, Atp6v1a, Atp6v1f, Baz1b, Btbd1, Btf3, Bzw1, C17h6orf62-ps1, C1h11orf58, C1qbp, Ca2, Calm3, Canx, Cav1, Ccdc47, Cd63, Cd74, Cdc42, Cdh1, Cdk5, Cdkn2c, Cdv3l1, Cib1,
Clcnka, Clu, Coa5, Col4a1, Comt, Cp, Cpd, Cpne3, Cr1l, Cryab, Csrp1, Ctsd, Cubn, Cx3cl1, Cxxc5, Cyp4a8, Dab2ip, Dcn, Ddx6, Decr1, Dennd5a, Dnajc9, Dpp4, Dync1i2, Efr3a,
Ehhadh, Eif3h, Epcam, Ephx1, Esd, Etnk1, Fars2, Fat1, Fcgrt, Fhl1, Fkbp1a, Fth1, Furin, G0s2, Gars1, Gclm, Gda, Gdi2, Glmp, Glod5, Gnb1, Gpx2, Gpx3, Gsr, Gstm1, Gsta3,
Gstp1, Guk1, Hand1, Havcr1, Hddc3, Herpud1, Hk1, Hmga2, Hmgn1, Hprt1, Hr, Hrg, Hspa2, Hspa5, Hspe1, Id1, Id3, Igfbp5, Il33, Inmt, Ipo7, Irf2bpl, Ivns1abp, Jam2, Kcnt1,
Kti12, Lage3, Lcn2, Ldha, Ldhal1, Lgals3bp, Lrpap1, Lsm5, Ltbp4, Lypla2, Maf, Manba, Marchf6, Mecom, Med1, Mfn2, Mgp, Mllt6, Mrfap1, Mrps24, Mrps30, Msl2, Myadm, Myh9, Ndufa3,
Ndufa5, Ndufb8, Nedd4, Nfib, Nid2, Nlgn2, Nme2, Npc2, Npm1, Nr2f2, Nus1, Odc1, Osbpl9, P4hb, Pabir1, Palm2akap2, Paxx, Pcbp1, Pck1, Pecr, Pgk1, Plpp2, Plpp6, Pole4, Polr2g,
Popdc2, Ppargc1a, Ppfia4, Ppp1r9b, Ppp2r1b, Prlr, Prps1, Psma1, Psma4, Psma6, Psmd6, Pttg1ip, Pum2, Rab11a, Rack1, Rap1gap, Rapgef5, Rarres2, Rbm39, Rbpms2, Rere, Retsat, Rnasek, Rnf128, Rpl10,
Rpl10a, Rpl12, Rpl23, Rpl39, Rpl6, Rps19, Rps20, Rps5, Rps6, Rraga, S100a16, Samd9, Sap18, Sc5d, Sdcbp, Sec11a, Sec23b, Septin4, Serbp1, Serpina3n, Sert1, Sf3b2, Sft2d1, Sft2d2, Shmt2,
Skap2, Slain2, Slc25a30, Slc25a45, Slc27a2, Slc29a3, Slc34a2, Slc38a2, Slc4a11, Slc6a13, Slc6a18, Smad5, Smc3, Snrnp27, Snrpel1, Snw1, Sod1, Sod2, Sostdc1, Sparc, Spp1, Sptbn1, Srm, Ssna1, Ssr2,
St3gal6, Stat3, Stt3b, Sub1, Dst, Sypl1, Tacr1, Taf4, Tagln2, Taldo1, Tardbp, Tceal9, Tcp1, Tent4b, Tfg, Thada, Timm8a1, Tle5, Tmed9, Tmem176a, Tmem50a, Tns1, Tpd52l2, Tpm4, Tprg1l,
Tpt1, Trappc13, Tsc22d1, Tsc22d4, Tspan3, Tspan8, Ttyh3, Txn1, Txnip, Uba2, Ube2b, UGT1A6, Uhrf2, Uqcrc2, Usp5, Vdac2, Vegfa, Vnn1, Wbp2, Wdr13, Wdr36, Wfdc2, Wls, Zc3h15-ps3, Zeb1,
Zfp36l1

Down-regulated or lower (298):
Fads1, Cope, Snapin, Pc, Mtch2, Cisd1, Atp5f1c, Fmo3, Ctsh, Nat8f3, Ndufb7, Ube2r2, Ppp1ca, Luc7l2, Psph, Bach1, Ndufs2, Anapc11, Defb1, Psmb4, Phpt1, Mtmr11, Kifc1, Slc16a1, Prxl2b,
Smagp, Samm50, Sgta, Use1, Tollip, Lamtor1, Pnp, Slc2a5, Psmd5, Mmp14, Hacl1, Mpc1, Fxyd2, Tmed2, Snx5, Chchd3, Calml4, Glod4, Mrpl28, Tmed10, Ehd1, Psmb3, Cycs, Ndrg1, Scoc,
Pbld1, Calb1, Msrb1, G6pc1, Ivd, Amfr, Cxcl12, Xpo1, Fbxo22, Slc22a18, Bri3, Nudt4, LOC302085, Crym, Xylb, Bkgd, Atp5mc1, Tsku, Galnt11, Pts, Grhpr, Anpep, Uqcrh, Ldhb, Pgap6,
Mgst1, Ywhah, Pxmp4, Zfp638, Bckdk, Pacsin2, Rpl35a, Pkig, Psmd13, Ewsr1, Lypla1, Ciao2a, Tmem14c, Igsf11, Hadh, Eef1b2, Cox7b, Mpst, Mrps7, Dcxr, Ndufs6, Slc38a3, Cct2, Gc, Ephx2,
Apcs, RGD1565889, Pyroxd2, Tgoln2, Txndc15, Aspa, Acta2, Glb1, RT1-Da, C18h18orf32, Apoo, Rps3a, Tarbp2, Haao, Slco1a8, Eef2, Ezr, Prelid1, Wapl, Aldh6a1, Tatdn2, Tpcn1, Tmem256, Rpl29, Cmbl,
Pdcd6ip, Sccpdh, Htra1, Cpt1a, Rpl21, Ggh, Gucy1b2, Spp2, Fbp1, Cstb, Ces1c, Osgin1, Cyb5a, Rab17, Ybx1, Uso1, Acsm2, Ldhd, Fibp, Stmp1, Slc7a12, Prodh2, Pah, RT1-DMb, Sertad1,
Etfb, Stxbp3, Slco1a1, Ccn2, Cd99l2, Abca2, Acadm, Ugdh, Mesd, Hoga1, Espn, Bola3, Ndufb11, Mtarc2, Ncbp1, Park7, Ppp1cc, Abcb10, Mgat4b, Thnsl2, Arap1, Rps7-ps20, Clta, Crat, Id2,
Dusp11, Atp6v0e2, Psmd12, Iah1, Mrpl16, LOC100910973, Fahd2a, Naxe, Hao2, Immt, Dnttip2, LOC690109, HIST1H4B, Prph, Atp5f1a, Lyz2, Fam20c, Akr1a1, C5h1orf210, Ran, Slc25a36, Hypk, Krt7, Cox5a, Map2k5,
Atp1b1, Sdf2l1, Selenop, Upb1, Aspg, Selenbp1, Hmgb1, Nlrp6, Atp6v0b, Srsf5, Degs1, Fam120a, Pth2r, Oplah, Hnmt, Aadat, Ptpn23, PTHR1, Lamp1, Bnip3l, Dio1, Itm2c, Cryz, Mcrip2, Bckdhb,
Khk, Nherf1, Ugp2, Gclc, Ddc, Echdc2, Atp6v1h, Ltap1, Rida, Rpl32, Timm13, Bmal1, Klk1b3, Gsta2, Ndfip1, Cotl1, Enpep, Prss8, Slc6a8, Sdhd, Nop10, Cth, Rps17, Glul, Slc25a4,
Tff3, Slc19a1, Ren, Atp5po, Alas2, Polg2, Gatm, Sfrp2, Rin2, Hsd11b2, Mrpl15, Hexa, Cisd3, Slc3a2, Umod, Atp5mf, Rtl8a, Sesn1, Glrx3, Sult1c2a, Me1, Mpp1, Tst, Acadl, Cpeb4,
Isoc2b, Acat1, Uqcc2, Slc37a4, Acy1, Sephs1, Ahcy, Cltrn, Tomm20, Rab11b, Cpq, Egf, Kgd4, Glyatl2, Kcna2, Lactb2, Chpt1, Dpp7, Mrps25, Sdhb, Dao, Rnpep, Abhd14a

Set: Ibuprofen-263 mg/kg in Corn Oil-Rat-Kidney-1d
